Organism: Homo sapiens
Source: Enrichr library LINCS L1000 Chem Pert
Set type: genes differentially expressed after treatment with a drug or compound
Resource: https://clue.io/

Up-regulated or higher (60):
ABCD3, ADH5, AGFG2, ANP32A, ASRGL1, ATP2C1, C2CD5, C5, CALCRL, CASKIN2, CBLL1, CCL25, CCND2, CDHR1, CDK10, CEP57, CLN3, COCH, COX7A2, COX7B, CYP51A1, DHX38, DMWD, EDA, EIF3A,
ELOVL6, EP300, ERG, ERLIN1, GADD45A, GCM2, GREM2, HDGFL3, IDH2, JUN, KIF18B, MSX1, MTERF4, MYLK, MZF1, NPHS2, NR0B1, NR4A1, NRP2, OGFRL1, P4HA2, PAX8, PCDH1, PRKAG2, RGS9,
SMYD3, SNCA, STAMBP, SYNRG, TBC1D31, TCF20, THRA, TMPO, TRIM13, ULK2

Down-regulated or lower (92):
ABCA5, ACAA2, ACSBG1, AGBL5, AHCYL2, AHNAK, AKAP9, AKR1B1, AKR1C3, AMACR, AMDHD2, AMIGO2, AMMECR1, ANKRA2, AP1M2, AQP1, ARHGAP28, ARHGAP35, ARHGEF3, ASB9, ASIC2, ATP11A, ATP2B1, ATP2C1, ATXN3,
BBIP1, BBS4, BCLAF1, BHLHE40, C14orf93, CACNA1I, CARMIL1, CASP1, CCDC15, CCL18, CCL5, CCND3, CCR9, CD4, CDC40, CEACAM3, CENPS, CEP135, CHIC2, CHMP1B, CNMD, COMT, CR2, DICER1, DLEC1,
DRAM1, DRP2, DYRK1B, EHMT1, EIF2B3, ELAVL4, EML3, ESRRA, EZH2, FAM13A, FAM149B1, FBXO11, FMO2, GABRR2, GOLGA2, GPD2, GTF3C2, HDAC6, HIC2, HLA-DMA, HLF, HNRNPH2, HNRNPH3, IARS2, INTS3,
JPT2, LHX2, LINC01565, LPGAT1, MAPKBP1, MTCL1, NALF2, NPRL2, NUDT21, POP4, PPAN, RGS10, SH3BP5, TMEM267, ZNF148, ZNF821, ZNF83

Gene set: CPC006 EFO27 6H-tyrphostin ag 1478-56.78
